Set: LRFN4
Organism: Homo sapiens
Source: Harmonizome dataset CM4AI KOLF21J CRISPRi Gene Perturbation Atlas
Set type: gene perturbation
Association: gene-gene perturbation associations by differential expression of gene A following perturbation of gene B
Measurement: gene expression by RNA-seq
leucine rich repeat and fibronectin type III domain containing 4.  (NCBI Entrez Gene Database, 78999)

Increased expression (213):
PCDHA5, SCGN, SLC26A1, CD14, TSGA13, DCAF4L1, SOX14, NCF1, KRT23, GRXCR2, ZNF503, CARD16, LILRA4, PCDHA7, PCDHA3, OR5H2, ZDHHC15, PVRIG, FRMD3, FPR1, AGTR1, CFAP70, VSTM2A, OR2AG1, LRRC55,
OR13C3, OC90, LGI1, S100A1, GRIN2C, CLEC14A, SPACA7, OIT3, EVPL, NCKAP1L, ADAMTSL2, STRA8, PAX4, SLC15A4, OLIG3, ASB12, GYPE, SHCBP1L, PLXNB3, RITA1, C11orf87, GPAT2, FAM240C, H3-5, CES4A,
ZNF726, ROPN1L, AVPR1A, CLDN16, GPR35, KRT80, SMLR1, ANGPTL8, SLURP2, CCN5, TMA7B, LHFPL7, EZHIP, IHO1, CFAP107, TEX46, TMEM270, CCDC187, CCDC198, C20orf202, SPATA31G1, PROX2, FAP, OR11A1, SIM2,
SNIP1, TMEM235, OR8D4, HPR, IRF8, CLDN2, FOXI2, CDKN2C, S100G, IQCF3, LY6H, CLEC6A, LRRN4CL, HNF1A, PRG4, ABCB11, ASIC3, SBSN, TUBA3E, SCGB1A1, CXCR5, GCOM1, MKRN3, GOLGA6A, POU2AF1,
ODF4, C2CD4B, P2RY11, ISLR, HHLA2, AQP7, C11orf91, CIDEA, ONECUT3, KCNK3, SOWAHA, TTLL10, OR56A3, CYP2D6, DQX1, THTPA, PLA1A, TEX12, FGG, LDLRAD2, ROS1, NOTCH1, FOXF1, GPR142, CCNA1,
MEPE, CXorf58, LY6G6C, NKX6-3, CSF1R, RGS4, FGR, CRYBA1, C7orf33, DMRT3, DMRT1, SIGLEC15, TSPYL6, UBA1, LHX3, FOXS1, PDCD1, GPD1, PCDHGA12, AQP1, TRPM2, SNTN, DUOXA2, GPT, TGM4,
TAS2R46, AMIGO3, NPC1L1, GPR179, LPO, NEUROD4, RERGL, RNASE8, ALOX5AP, PLGLB2, WDFY4, PPIP5K1, TTC36, CMPK2, GH1, PLA2G10, SERINC4, UBE4A, C17orf114, SH3RF3, DDX23, RPTOR, CD79A, PARP1, IL18R1,
PLCXD3, SMARCC2, CAMK2A, ZFP3, AVL9, MAP2K1, GRID2, CTSS, NWD1, KDM4B, RBPMS, AVP, MTA1, CDRT4, DOCK6, ZC3H12D, SHISA3, WNT9B, PHTF1, MCOLN2, THSD4, DGKA, INKA2, PSMA6, ATP6V0A1,
ARL14EP, MMP11, SMIM10L1, FRMD5, CAMKMT, F2RL1, FRMD4A, TXNDC15, TRIM23, RIOK2, ATL1, SYNJ2BP, CDH20

Decreased expression (105):
ARHGAP30, SPDYE3, TOP2B, TMEM184A, NRGN, LRRC10B, COX7A1, SYTL2, PUS3, FUT3, PIK3C2G, SLC7A7, PSORS1C2, SYCP2, GGCT, SNX3, FBXO6, SERF1A, UBE2N, POSTN, KRCC1, AKR7L, SPNS1, CSNK1D, ZCCHC8,
DPPA3, ZC3H11A, CCR6, CALCA, IDO2, TEKT2, H2BC12, DEPP1, GDPD4, B9D2, TRIM7, LY6G6D, OR52P1, LIPT2-AS1, OPTN, SYT3, SPATA31H1, OR2F1, PCDHGA1, C2CD4A, RGS16, RHOXF2, IMPG1, MAP3K13, SHOX2,
TNFRSF11B, FIMP1, MINDY1, ART5, WASHC1, RPS6KB1, CNPY2, ZNF154, DNAJB2, COPE, LOXL3, ZBTB4, TCEAL7, ATF4, RPL26, CYB5B, PCDHA1, SLC9A2, DUSP8, RXFP1, IGSF6, TUBA1B, NUDT16, PLGRKT, EIF4A2,
LRFN4, CYP3A43, PLIN2, APBB3, S1PR5, OR10AG1, SPMIP9, UPK3BL1, DEPDC4, PC, DPYS, SAMD13, GATM, DPY19L1, CAB39L, DNAJC12, CHCHD3, RAP1B, ELAC1, HMGA1, ZNF304, ONECUT2, PLSCR3, ITM2C, CAVIN1,
FAM229A, STK38, MRPL54, RBPMS2, ITGB5
